ME1
Homo sapiens, Harmonizome dataset LINCS L1000 CMAP CRISPR Knockout Consensus Signatures

malic enzyme 1, NADP(+)-dependent, cytosolic. This gene encodes a cytosolic, NADP-dependent enzyme that generates NADPH for fatty acid biosynthesis. The activity of this enzyme, the reversible oxidative decarboxylation of malate, links the glycolytic and citric acid cycles. The regulation of expression for this gene is complex. Increased expression can result from elevated levels of thyroid hormones or by higher proportions of carbohydrates in the diet. [provided by RefSeq, Jul 2008] (NCBI Entrez Gene Database, 4199)

Link: https://ncbi.nlm.nih.gov/gene/4199
Set type: gene perturbation
Association: gene-gene associations by differential expression of gene A following perturbation of gene B
Measurement: gene expression by L1000 assay

Increased expression (250):
RPS4Y1 ISG15 IFIT1 MAL IFI44L IFIT3 MX1 HERC5 IFI44 TNFSF10 IFITM1 TIMM9 OAS3 OAS2 CA2 HERC6 USP18 IFI6 EIF1AY CCP110 SNAP25 KDM5D CNPY3 ATP5MC2 ORC1
IFIT5 EVI2A NVL LGALS13 IFIH1 SNHG32 RGS10 OAS1 NRGN MMP10 CD40 IRF7 CRIP1 EEF1D RPL36 CCR7 RSAD2 CD48 BST2 ARNT2 BPHL PRPF4 DDX60 MICB SYT1
EEF1A2 BIRC3 PWP1 RPL14 XAF1 SP110 APLP1 RAPGEF5 DHTKD1 GNPTAB CCDC85B GRB7 SELENOW RCBTB2 SORBS3 KCNJ15 COG7 ADI1 POLR2I MYO1C RPS9 OASL CPOX CRK PAK1
EIF3H S100A7 HOXC6 ARHGAP15 H1-10 IFITM2 PIEZO1 ETNPPL KRT7 SIX2 USP9Y EIF4B ADD3 ICAM2 IFI27 TDP1 BLTP2 GAL PUF60 DNAJC6 HSPA1A UBR7 PRKCQ CRABP2 SSR4
SAV1 AHCY ERAP2 CXCL10 FKBP11 MMP11 CUEDC2 CCNB1IP1 SLC1A1 MX2 IMPDH2 PSAP SERPINB9 LGALS1 PSMB9 DCUN1D4 ALCAM HOXC10 NUSAP1 RUNX3 ENPEP FGFR2 DUSP6 IDH2 CLMN
METRN PTK2 LAMP3 FSCN1 MDK CCL5 U2AF1 FXYD2 MYRF PRSS12 CLDND1 MT1HL1 DENND3 RRAS2 IFIT2 UBE2L6 TEAD4 BANK1 ARHGDIB LPAR6 H2AC25 RSL1D1 MT1G NDUFB1 ESD
BASP1 CYP1B1 PFDN5 TFAP2C RPS14P3 SCAND1 PSMB8 DMTF1 RNASEH2A DERA F2R MGMT LILRA2 NCF2 G6PC1 RBM3 SLC25A6 PTGES PEBP1 TRIM14 PLAU OLFM1 ETFB MT2A NKX2-1
EFCAB11 HSPH1 MTARC2 PIP CXCL12 SAP30 CASP10 COCH SIVA1 IFITM3 PDGFA GALNT6 CDT1 ERP29 ARHGEF10 KMO ID3 MYBPC1 UXT NKG7 CLEC11A DDX3Y COL10A1 GPX4 MED6
NOC3L GBA3 HSPA2 PLIN3 THEMIS2 PLEKHA1 URM1 LY6E SLIRP IL15 ZNF467 SDF2L1 ADRA2A RPL35 FNTA LIG1 ARHGEF18 PARP12 CHST15 FXYD5 PLPBP NCKAP1L MYBL2 THBS2 F12
SNRPF PYCARD WASHC4 DGLUCY STMN2 LGALS9 PADI2 MT1H EIF3I TTTY15 GSTO1 MEN1 SH3TC1 RPS6KA1 TBC1D31 GALC PKP4 KCNJ16 HOMER3 LETMD1 PDE4B CD86 NTRK2 TRIM21 GPSM3

Decreased expression (250):
XIC, AKR1C2, AKR1C1, SELENOP, AKR1C3, CTSZ, PHACTR2, SORBS1, ADGRL2, PERP, MAP7, RHOBTB3, GPNMB, ID4, AGR2, NOTCH2NLA, DPYSL3, PCNA, TXNDC9, SEMA3C, SPINK1, A2M, COL6A3, RARRES2, SLC38A1,
QPCT, IL1R1, PDGFD, KANK1, AZGP1, NOTCH2, PEG3, MIR22HG, PFKFB3, CHI3L1, RNASE1, TIMP3, CADM1, THBS4, TM4SF1, POSTN, MYH11, AREG, FEZ2, CEACAM6, IRS1, GOLGA8A, ITGA6, CXCL13, S100P,
MET, POLR2D, AKR1B10, GPX2, CNN1, SLIT2, SATB2, CPD, LYZ, ARL4A, PLA2G2A, C1QB, SYNM, MMP2, TUBB2A, ACTC1, GAREM1, PCP4, TYROBP, CUX1, S100A10, FBLN1, ANK2, NCOA1, GPC3,
C1QA, HSPB8, PTGIS, NCAM1, CDH2, WWTR1, GNG11, BIK, MOCOS, BTBD3, TGOLN2, KRT18, DYNC1LI2, SLC25A46, FN1, GSTT1, SNX7, TSPAN5, EMP1, TSPAN6, GOLIM4, MTCL1, ABHD2, AGT, DHDDS,
NNMT, GPM6B, SNTB2, NFATC3, NRCAM, LPXN, C1S, NEAT1, FHL1, CCNB1, TNS3, EIF1AX, DES, SETBP1, MPPED2, MGP, SPP1, FCER1G, SLC26A2, GATA6, MITF, SEPTIN10, DHRS2, SLC39A6, SKAP2,
GULP1, OGT, FILIP1L, NDNF, DDR2, LRP4, PDLIM3, PIGG, SLCO4A1, PLBD1, ALDH1A1, CTSA, ELP1, ANKRD10, ITM2A, SPRY2, GLA, STAT6, ZW10, SPON2, OLFM4, COLEC12, MAP4K3, KIF5B, LONP2,
NBPF10, CPE, EGR2, BTG2, MFAP5, ACSL1, FGG, TTC39A, DPP8, CD9, DAB2, AP1S2, ALDH1A2, SELENBP1, SLC7A5, C4BPA, TBC1D16, ADAM10, FMOD, HOMER1, LTBP1, DLG5, MATN2, LAMA2, MAN2A1,
CTSL, DDX3X, TMEM131, DYNLL1, MFHAS1, LRP1, SCAMP1, ADAM9, SEMA5A, HOPX, STK26, TOX3, CES1, LRP12, MAF, SLCO1B3, AVL9, SETD6, ABCD3, ZFPM2, FGF13, ALAS1, SMPDL3A, LMOD1, GYG2,
CXCL8, ANKMY2, STK39, WT1, ANKRD11, ATXN7, S100A11, PTCH1, HEPH, SLC24A3, MERTK, IMPA2, NPTN, FOXF1, LYN, NELL1, SACM1L, TARDBP, SRC, NACC2, ARB2A, PARVA, PHLDA1, AGAP1, GLUL,
ZWINT, RAB15, MTMR11, RHBDF1, ZNF587, PYGL, PLTP, SLC7A11, CTSB, CCL20, DNAJC3, PLN, PLS3, EPHA3, CHD7, TBC1D9, FCGBP, MARCHF6, NAV2, MB, VWF, ENPP1, PMM2, CLU, REG1A
